Organism: Homo sapiens
Source: BioGRID ORCS
Library: Avana (CRISPRn, knockout, Cas9)
Format: Pool, negative selection
Genes scored: 17670
Analysis: CERES
Hit criterion: Score.2 (FDR) < 0.05
Study: Meyers RM (2017), PMID 29083409

Hits (2349):
AIRIM, PSMD7, RAN, SS18L2, POLR2L, RPL37, PSMB3, PSMA3, GINS2, BUB3, RUVBL1, RPL11, TBC1D3C, EEF2, VPS25, EIF2S1, CHAF1B, DBR1, SPC24, RPL12, PSMB6, POLR1C, TRMT112, RPP21, MASTL,
CDC45, DPAGT1, POLR3A, RPL4, ATP6V1B2, YRDC, WDR82, CDK7, NUP43, KPNB1, RPS11, KIF11, FARSB, FAU, MYC, MARS2, POLR2I, RPS13, UTP15, SNRPB, SRBD1, LSM2, SNRPA1, SRSF2, ESPL1,
CCT3, RRM2, TXNL4A, PSMA6, RPL27, SARS1, NEDD1, SNRNP200, NIP7, SNRPF, YARS2, POLR3H, POLD3, WEE1, UTP4, CCT4, TCP1, RNGTT, PSMD14, PELP1, ATP6V0C, INTS3, CDC16, COPB1, CDC123,
POP5, RPL23, TOP2A, SF3A2, UBL5, RNPC3, PSMB4, CENPW, PLK1, RPS20, LUC7L3, PSMA1, CDC27, TAF7, PAFAH1B1, MRPS23, EXOSC8, PPWD1, NCBP2, RAD9A, EIF4A1, POLR2J, POLR2A, PCNA, SCAP,
SF3B4, SNAPC5, SNRPD1, CDCA8, PRPF19, DTYMK, SNRNP25, CHMP6, PSMB5, GEMIN5, ATP6V1A, RACK1, POLR3K, ORC6, RFC3, MED30, WDR43, NOL10, MMS22L, ZBTB11, LRR1, ANKLE2, NUDT21, PELO, NCAPG,
COPG1, COPS6, TIMM10, MIS18A, SNRPE, SBDS, BUD31, THAP1, SNAPC1, RPP30, TRNT1, SRSF7, RPS9, RPL9, CDC5L, CDC23, DDB1, SAE1, MRPL33, TBC1D3H, RPAIN, MRPL53, XAB2, RPLP0, RPS6,
OSGEP, LONP1, SF3A1, ARMC7, CPSF1, EIF5, LYRM4, TBCB, INTS11, RPA1, PDRG1, WDR75, PHF5A, DDX56, RBM25, AARS1, PCBP2, HEATR1, POLR2D, ZMAT2, PRPF31, ATP6V1F, HAUS1, MRPL21, GUK1,
KARS1, PSMD4, TUBGCP2, EIF3G, PDCD2, CDC20, TARS1, TSR1, H3C15, DONSON, PRELID1, NDUFC2, MARS1, SF3B5, YARS1, SUPT5H, SNAPC2, MED11, SMU1, EIF1AD, HNRNPK, ALG2, DDX49, CIAO3, DNAJC17,
PSMG4, CDAN1, RPL31, MCM7, RSL24D1, RPL24, RPL32, GTF2B, SAP30BP, RMP64, UBE2M, CPSF4, RPL19, TRAPPC1, POLR2C, NELFB, VPS41, NDUFB6, RPL10A, MAK16, RRM1, FBL, ELP5, PMPCB, KRR1,
SUPV3L1, BIRC5, PFDN2, RPS15A, MRPL18, SF1, TRIAP1, GPN2, DTL, RBM22, NDC80, WDR18, GTPBP4, SLC7A6OS, NFS1, CIAO1, RPL17, COPA, TAMM41, CHEK1, SDE2, KIF18A, IK, SLC39A7, ATP1A1,
AFG2B, RPA3, DAD1, TAF6, TIMELESS, CRCP, XRCC6, DUT, MRPL49, TFAM, ANAPC11, RPS29, URB1, TAF1C, MRPS11, RPS8, RPA2, ETF1, CHMP2A, DDX55, TINF2, MIS18BP1, PRPF38A, MRPL15, ADSL,
SNRPD2, RUVBL2, ARL2, BUD23, GPN3, NUP93, RABGGTA, COPB2, POLR2E, ATP2A2, UTP20, BRF2, NUS1, ACTL6A, PSMA7, HSPA9, VMA22, POLR2B, NDUFS5, CDK1, MDN1, ZPR1, MRPS5, RPL14, DDX41,
COPS5, GGPS1, HARS2, RPL3, IARS2, VCP, NMD3, ATP6V1G1, PET117, RAE1, QARS1, SUPT6H, CLTC, SAP18, PDCD11, YJU2, NOL6, RCC1, HDAC3, SNAPC3, GTF3A, NOP58, NUP133, RPS24, PSMA5,
ZNHIT2, POLR1A, CENPK, EIF3CL, RFC2, NOC3L, HYOU1, DYNLRB1, EIF3A, RPS16, RRP12, MRPL57, CTCF, RPL7A, PPP2R1A, IPO9, CYC1, RPL18, U2AF2, WDR74, POLE, SEC61A1, MTREX, TTC27, PRMT5,
SLU7, PDAP1, DHX33, SRSF3, GPN1, LRPPRC, POLG, BUB1B, RPS25, NOP10, SF3B3, MVK, PABPN1, RPS3, DCTN5, NDUFB10, CFAP298, POLE2, COA7, CINP, SNU13, RPS28, PSMC5, LETM1, CSNK2B,
EMC3, HSPA5, PSMD6, EXOSC6, MRPL43, MRPL10, RACGAP1, UBE2N, PGD, EXOSC10, SYF2, DHX8, HSPE1, PFDN6, POLR3B, SCFD1, TOMM22, TUT1, NEDD8, ACTR8, MRPL12, NOP56, PMF1, WDR7, RBM14,
ROMO1, ATP6V0B, RBM8A, DNM2, DYNC1H1, RPL18A, BRIX1, PSMA4, CHMP5, RPS19, MCM5, SEC13, WDR77, IMP3, PPA1, U2AF1, DHX37, PRPF38B, PCF11, ISCU, DHDDS, SFPQ, TAF8, CWC22, MRPL16,
DHX15, URI1, SOD1, UBA2, SNRPC, CCNA2, CLNS1A, HAUS5, PUF60, KANSL3, NOL9, INTS9, USP5, ISCA2, MED8, ALG11, NSF, GRSF1, SNW1, RPAP1, NARS1, RARS2, RTCB, EMC7, PSMA2,
ELOB, DDX54, GARS1, RPL27A, NIFK, CPSF2, SBNO1, EIF3B, UBTF, THOC7, ATP5F1B, ELP6, ANAPC4, ARIH1, NMT1, TNPO3, PSMC3, SMC2, PSMD13, KRI1, CDC37, PIK3C3, BYSL, MTOR, PPP4C,
EIF3E, TERF2, RPLP2, DYNC1I2, CYCS, VARS1, MRPS7, SART1, MRPL39, PRMT1, TIMM44, CLP1, SNRNP35, PWP2, WDR3, YKT6, RPN1, CCNH, CNIH4, NAA50, ECD, RBBP6, AURKB, RPS14, UMPS,
FCF1, XRCC3, DARS1, CDC7, GEMIN6, IPO7, DHPS, PSMD3, EIF2B3, LTO1, SPC25, RPP40, H2BC11, PRPF6, BRCA2, MRPS21, PAK1IP1, PCBP1, IMP4, CDIPT, PAXBP1, RPS17, ERH, ATL2, EIF6,
LSG1, PRPF8, MRTO4, LSM8, USP36, MED6, TRRAP, TARS2, MRPS16, XPO1, SDHD, NDUFB4, OIP5, MNAT1, RPL8, ELL, TRAPPC4, CIAO2B, NUP85, GSPT1, MRPS14, POLR1E, RNMT, NOP2, PPP1R8,
EXOSC4, SNRNP27, SLC25A19, TOMM40, PAF1, DPH3, GPS1, WBP11, SSU72, PPIL4, NCBP1, SRP14, MTCH2, MFAP1, NDUFAF8, NDUFAF3, DDX42, MRPL32, METTL17, HSPD1, GTF2A2, CDT1, CHAF1A, MRPL14, RPL7,
ZMAT5, TFRC, GET3, GTF2E1, PTPMT1, ELP3, WDR55, PTPN23, UROD, SMC3, SNRNP70, MRPS22, LSM7, WDR5, NOP16, CENPN, HNRNPC, TBCC, GINS1, ATP6V0E1, NPLOC4, NUTF2, HMGCS1, METTL16, INTS5,
CARS1, CNOT3, RRP15, EIF3I, MRPL4, DDX27, ACTR6, CCT2, DNAAF10, MRPL55, TUBGCP5, HEMK2, COX7C, DARS2, MRPS31, NACA, DDX24, MTBP, SMN2, XRN2, MRPS24, DDX23, FIP1L1, PRORP, EIF3M,
MIPEP, PMPCA, NAE1, PMVK, EP400, MYBBP1A, PYROXD1, NOB1, COPE, DENR, NDUFS8, HINFP, NDUFA2, MTPAP, MAT2A, CENATAC, BMS1, RSL1D1, PRC1, SF3B2, RPL13, PKM, INTS4, PSMG1, EIF4A3,
DDX10, EIF2B1, PAM16, COQ4, LSM3, RABGGTB, GRPEL1, RBBP5, RIOK2, CSTF1, SLC5A3, RBBP4, EARS2, COA6, MRPS6, SLC25A3, MCM2, SRSF11, COPS3, RBX1, CAPZB, NUF2, SDHB, ZNF830, TBCA,
AK6, CACTIN, NVL, SRP54, EIF3D, TOMM20, RPS27A, SPOUT1, ILF2, UFD1, PRPF3, CDC6, POLR2G, COASY, MRPL45, SPRTN, TIMM13, CPSF3, TEN1, GLRX5, NOTCH2NLA, IARS1, PPP1R10, RIOK1, RPS18,
POLD1, DNM1L, RFT1, SMG1, CRNKL1, ATP5F1D, SNRPG, MRPL17, RRS1, GAPDH, BRD4, ICE2, TRAPPC3, ARCN1, RBM39, UQCRFS1, RAD51D, SF3B1, SSRP1, CHD4, INTS1, RPL5, WDR12, RPAP2, ELP1,
MSTO1, INTS7, VMA12, METTL3, KRABD5, KTI12, CUL1, CHMP4B, FARSA, POLR1F, MRPL23, PGS1, C1QBP, HARS1, CSTF3, WDR1, DMAP1, GMPPB, NDC1, PPP6C, VARS2, PSMG3, TXN, SHQ1, PPA2,
TTI2, ISY1, HSD17B12, TANGO6, AHCY, RBM48, NFYC, ILF3, CDC42, HNRNPM, CYB5B, DCTN6, TOE1, NOP9, NDUFA8, RPL38, EIF5A, MED17, SCD, MRPL34, FEN1, THOC3, NDUFS2, SNF8, BANF1,
ALG14, ERCC2, PKMYT1, SRP72, MVD, TAF5, TRAPPC8, ATP5F1C, MICOS10, MCMBP, SNRPD3, NXT1, METTL14, PTCD3, GTF3C6, UBA3, COQ2, SMC4, CHERP, NOC4L, SF3A3, MOCS3, MRPL41, TOP3A, CHORDC1,
NDUFA11, FOXD4, EXOSC5, NAA15, DNAJC11, ST20-MTHFS, EAF1, CCDC86, POLG2, RBM19, RRN3, NAT10, TUBB8, RPS3A, CEP43, ANAPC2, EFTUD2, BOP1, PPP2CA, U2SURP, NSMCE3, RPS5, COX5B, RBBP8, FAM86B1,
HIRA, NAPA, NHP2, TARDBP, SNIP1, PPAN, POLR1B, UTP3, TUBG1, FNTB, EBNA1BP2, RPS12, UQCRC2, PHB1, NMNAT1, EPRS1, NXF1, SOD2, EMC1, DDX47, CENPA, NCAPG2, MRPS35, RBM17, MRPL27,
ANAPC1, TPI1, DHODH, NDUFA6, TONSL, KIF23, EEF1G, BDP1, NRDE2, PARS2, UBE2D3, BCS1L, TMA16, CAD, RPUSD3, FXN, SASS6, THG1L, CHCHD1, ANAPC13, PPP1R2, INCENP, CSE1L, NUP98, NHLRC2,
SMARCB1, HNRNPL, TPK1, ZNF559, MRPS18B, GFM1, PHB2, GRWD1, WARS1, CCT5, PCID2, ADAT2, NELFA, FMC1-LUC7L2, RCC1L, PNPT1, RPLP1, SEH1L, TERF1, SLC25A26, ZNHIT3, COPZ1, COQ7, HNRNPH1, COX18,
NDUFAF7, CDCA5, PES1, MTX2, TTC4, NPAT, SYMPK, FBXO5, MRPL46, CEBPZ, DHX9, PRIM1, CMPK1, NDUFS1, PLA2G10, GNL2, AARS2, PSMB2, ELAC2, SENP6, VPS13D, NDUFB8, COPS2, NDUFB3, FAF2,
PSMD2, XRN1, NDUFAB1, MCM6, PDE12, COPS8, TELO2, AFG2A, HAUS6, SKIC8, MRM3, TUBGCP3, TSFM, VIRMA, ALDOA, MRPL3, TTK, EIF2B2, EXOSC2, COX17, MCM4, POLR2K, ALG1, TRPM7, PSMD1,
RPF1, POLR2H, ATP5ME, PRELID3B, TICRR, THOC1, PSMB7, GBF1, PSMB1, CMTR1, RPL15, PTPA, POLR1H, AHCTF1, CHCHD4, SARS2, ZC3H8, CKAP5, GTF2H4, ATP6V1E1, NDUFAF1, LIPT1, SNRPB2, EIF3F, CDK11A,
TMED7, PPP1R11, ARGLU1, TTC7A, MRM2, MPHOSPH10, NLE1, HNRNPU, WRN, PLK4, RFC5, CCAR1, TTI1, TBL3, AFG3L2, PPIE, RPUSD4, TRMT5, CDC73, RPS23, ORC1, ZNF492, CTNNBL1, RCL1, DR1,
FARS2, RAD21, RPL37A, IPO13, COX15, BAP1, ZCRB1, NOLC1, MRE11, NOL7, FOXRED1, EEF1A1, MTG2, RBMXL1, PI4KA, CLUH, NDUFB5, POLR3E, ZNF574, NUP160, MRPL9, BORA, MED18, RPTOR, RANGAP1,
CDK9, MMS19, RPL35, NDOR1, TWNK, DOHH, KIN, ISG20L2, ACTR10, SMG5, H2BC13, NDUFC1, PTBP1, RBM28, PFN1, CAMLG, HAX1, PSMG2, RPL23A, TRAPPC11, LIAS, PSMC6, GTF2F2, GGTLC2, NOP14,
ESF1, MRPL38, PREB, SMG6, UBE2L3, COXFA4, TRAIP, AHCYL1, TFB2M, RPF2, POLR2F, MRPL28, RMI1, GATC, DCTN3, CTR9, RPS2, NDUFS3, HAUS4, MECR, MRPL36, ABCE1, GEMIN7, TBCE, CREBBP,
MCM3AP, AP2S1, TSG101, RPP14, MRPL19, TUBB, PPP2R3C, UQCRC1, POLRMT, GEMIN4, GINS4, GINS3, HYCC2, PWP1, GNL3, SART3, TTC1, AURKA, XRCC2, DIS3, DDX18, HMGCR, OR4F4, MCM3, ACO2,
MED4, NSMCE1, TPX2, ZNHIT6, LARS2, GET1, GTPBP10, BARD1, LSM4, RPIA, SETD1A, NBAS, NDUFB2, SETDB1, YME1L1, RPN2, COPS4, STX18, MED26, H2AC20, HYPK, RPS15, ZNF207, RNF168, TRMT10C,
GFER, TIPRL, NUDC, TUBGCP4, AGAP6, TAF1B, POLR3D, TIMMDC1, C19orf53, TBCD, EXOSC3, NCAPD3, MRPS10, POTEG, RTTN, NUP155, KAT8, ACTR2, MBTPS1, BUD13, RFK, THOC5, RPL36, MYBL2, NUP205,
MAD2L2, MTG1, RAD51C, CLPB, PFDN1, MAGOH, NUBP1, GTF3C1, MRPS12, NDUFB7, SRSF1, BRF1, UBR4, INTS6, CARS2, NOP53, SACM1L, NDUFB9, CTPS1, CNOT1, RPL6, TIMM17A, MDH2, MRPL54, RNASEH2C,
MRPS18A, RPAP3, SLC30A9, HUS1, CTDP1, NRBP1, RTRAF, AP2M1, PABPC1, ZBTB35, PPP1R12A, AKIRIN2, TP53RK, SRSF10, RBAK-RBAKDN, ESS2, WDR46, MRPL2, CEP192, PSMD11, SGO1, ATP5PO, EIF3H, IFITM3, SDHC,
RAD51, HSCB, PRPF40A, CCT8, POLA2, EWSR1, PRPF4, TTF2, SUPT16H, STRAP, OXSM, SPCS2, NDUFA10, ABCF1, MAU2, AQR, CTU2, SAMM50, MFN2, HSPA14, RTF2, SEC61G, QRSL1, YEATS4, ANKRD20A2P,
PSMC2, CCNK, PPCDC, GNPNAT1, PPP1R7, FDX1, PLRG1, USPL1, MRPL13, EFL1, FDXR, COX19, POLR3F, MRPL35, MRPL40, ATP5F1E, SRP19, PEX6, USP7, TMEM258, DDX20, MED7, ANAPC5, UQCRH, UBR5,
ZNG1B, MRPL37, NUBP2, RAD17, SMNDC1, DSN1, EIF4G1, MRPL47, COG3, CCDC59, ACACA, ATP5MF, TRIT1, VHL, FASTKD5, DPH5, DDOST, NUP62, ACTR1A, IBA57, MRPS26, ICE1, ANKRD49, WTAP, DNAJA3,
DHX16, SIN3A, LTV1, TENT4B, TSEN54, CFAP20, HAMP, CDC40, C1D, SEM1, H2BC6, PPARGC1B, CCT6A, TIMCC, FOSL1, POLD2, PHAX, METTL1, TPT1, WDR70, VPS37A, UPF2, RNASEH2A, RBM42, SRCAP,
NUDT4, CHKA, NPIPA1, SON, TICAM2, FAM25G, XPO5, ECT2, UTP18, CENPT, SRRT, PGM3, MCAT, EIF4G2, OGDH, GCSH, EXOC4, SGF29, PPP2R2A, POLR1G, CHP1, STX5, ZW10, ANAPC15, DDX51,
DNAJC13, SRRM1, TAF10, TPR, FGF10, UBA52, GLMN, MAD2L1, NRF1, NDUFV2, HJURP, SLC35A1, YJU2B, POT1, SMARCE1, PSMD12, SRPRB, TRNAU1AP, LCE1C, BCLAF1, STAMBP, MTERF4, MRPL1, RPE, SDHA,
UPF1, ACAD9, RRP1, THAP11, MALSU1, NUBPL, CPOX, BCAR1, RPL22L1, UQCR10, UQCRB, COX5A, ACSL3, TSPYL5, ZNF253, CIAPIN1, EIF2B4, EIF4E, POLR3C, NR2C2AP, TMX2, HAUS3, YAE1, GOSR2, RPS7,
GTF2A1, NSA2, IFITM2, MTRF1L, UBAP1, CS, ABT1, DCLRE1B, SREBF1, JAZF1, SPCS3, TGS1, GNB1L, CFL1, STN1, DAP3, MED24, RGPD6, BUB1, NSL1, TRAPPC5, SNRNP40, NDUFAF6, TLN1, DRAP1,
RPL34, METAP2, ATR, SPDL1, COQ5, PYM1, PDSS2, MRPS27, MRPS34, IDH3A, TIMM22, CCNB1, DIMT1, COX4I1, ATP6V1H, SNRNP48, BANP, DDX21, PPIL2, COX10, MEPCE, AMD1, NCAPD2, CUL2, SDHAF1,
TIPIN, CCDC174, RPL17-C18orf32, MTRFR, PDCD5, NUP88, CRKL, LSM6, SF3B6, TCOF1, ELP2, NSUN4, WDR25, TUBA1C, TOPBP1, HMBS, CENPH, RFC4, DDX59, DNAJC19, NAA25, URM1, MRPL51, EMC4, ATP5PB,
RPL26, ALAS1, SNUPN, ADSS2, 729574, H3C13, KANSL2, PRKRA, KRTAP5-7, AQP7, PDPK1, AASDHPPT, MRPS25, SCO1, VMP1, NOA1, NDE1, URB2, LCMT1, FTSJ3, BRAF, YEATS2, PPP1CA, XRCC5, HSPE1-MOB4,
KAT5, GTF2H1, ATP1B3, NAMPT, EPN3, DCTN2, OR1J1, H2BC4, IPO11, NCAPH, ASPM, EAPP, STARD7, DDX28, KDSR, SLC20A1, CLASRP, ACTB, KRTAP4-2, UBE2I, H2AZ1, NCAPH2, MRPL20, GFPT1, PEX26,
PYURF, SEC61B, YY1, GTF2H2C, PNKP, ZFP36L1, NDUFA3, SMC6, DHX36, TTC14, PPM1E, DNAJC8, PSMC4, CHMP3, SPRING1, TSEN2, MRPS18C, TSLIG3B, ACIN1, MRPL48, TFIP11, UBIAD1, NUP107, LSM11, NAA20,
DPH6, PSD4, ABHD11, ZNF382, TOMM70, GTF3C2, LARS1, PNN, COX6C, MRPL58, UQCRQ, SKA3, SRFBP1, ATRIP, TBC1D3B, MRPS9, PSME1, IPPK, EIF2B5, MYH9, ITGAV, LSM5, ZNF254, MED25, TFB1M,
ZFR, SEPHS2, SUGP1, ALAD, RSRC2, EEF2KMT, SLC2A1, RPS27, SURF6, MDM2, RNF8, PPIH, SFSWAP, WARS2, PIK3R4, RPSA, GTF2H3, ZNG1C, ZNF468, NBPF3, INTS14, MRGBP, VPS51, PGAM1, MED29,
ERAL1, CEP131, EXOC5, UTP25, CRLS1, GALP, TSEN34, KLC2, SDHAF2, TACC3, SRP9, SYS1, TEDC1, WDHD1, UVRAG, RPS19BP1, LINC03124, KDM8, INTS15, COX11, SCO2, RRP7A, PDSS1, LENG8, INTS10,
ZWINT, PNO1, YBEY, CEP295, DOLK, CDK2, AURKAIP1, ATP6V1D, DLD, DDX1, GTF2E2, DNAJC9, TRMT61A, ZNF317, INTS2, SSBP1, PCYT1A, DCTN4, ZC3H13, ATP2B1, DLST, TIMM29, HMGN2, HLA-C, MRPS30,
EXOC3, PMM2, BRCA1, CHD1, RNF40, TEDC2, PITRM1, ORC3, DDX11, GJA3, SCAF4, NOL11, LSM12, ZBTB17, TPP2, CCNL1, TXN2, MED28, DMAC1, GOLGA6L10, TMSB10, GADD45GIP1, WDR83, TRA2B, ATP5MG,
GOLGA8K, RAD1, FECH, ATP5F1A, MRPL24, H2BC14, NOPCHAP1, SSB, ATP5PF, CXXC1, COA3, CLSPN, NPEPPS, TAF13, PPP1CB, NARS2, XPOT, HAUS8, LIG3, COG7, VPS28, KCMF1, LAMTOR4, MED22, EXOSC9,
MLST8, VEZT, SRP68, E4F1, ZNF763, EXOSC7, ARID2, PIK3CA, TADA3, GOLGA6A, SNAPC4, MED10, UFM1, MOG, NUP35, H2AC12, NUCLEOLIN, NUP214, NFYB, NOM1, CWF19L2, H2AX, POP7, USP8, HSF1,
ZFC3H1, VPS18, MED21, SPATA31A6, DDX19A, OR7D4, MED19, PTCD1, MED9, PEX10, GFM2, CFDP1, WDR24, RPP38, NKAPD1, TADA1, PDHB, SKP1, TPRKB, DDX46, NDUFS7, EFR3A, PDE4DIP, CEP97, DROSHA,
SUPT4H1, PRKRIP1, RPL36AL, DNTTIP2, TMED8, MRPS28, RNF14, RNPS1, ZFP90, MAX, KEAP1, NUDCD3, ALG1L1P, NOL12, EIF3J, NDUFV1, MIS12, OR1E2, ERCC3, VPS33A, TXNL4B, NOC2L, ANKRD36, STIL, NUP54,
VPS45, CUL3, TAF1A, HEATR3, PGLS, PPAN-P2RY11, COQ3, ARF4, TKT, COA5, ADRM1, TUBD1, ZNF676, CYFIP1, FNBP4, EXOC7, RPL7L1, ITGB5, ELP4, BCAS2, SRRM2, SNAP23, RANBP2, SMC5, OTOP1,
CMAS, UTP23, INTS13, ATF4, USP10, NAA35, NDUFAF5, LRRC37A3, DCTN1, SRF, PEX1, ZCCHC9, PRDM10, ANLN, MRPL50, DLAT, SKP2, CPSF6, DHX29, DCPS, CCND1, RABIF, MRPL30, USE1, NDUFA5,
CWC25, H3-3A, NAPG, KRTAP21-1, SRPRA, NUP37, NUP153, MTIF2, TIMM9, EIF5B, GTPBP8, PC, OR2T3, ARGFX, MRPS17, NBPF15, CNOT9, HIGD2A, TAF2, ARHGEF7, MZT1, RBM15, HMGA1, REV3L, ZC3H18,
ZNF442, CBX1, SUGT1, TRIM49C, CCP110, ZNF407, YTHDC1, RUMY2, HGS, PRRC2A, RTF1, DPY19L2, RPL41, PTK2, SLC4A7, CNN2, EMC6, EEF1B2, GSTT2B, DPH2, UXS1, DDX39B, POU5F1B, NPIPB6, WNK1,
RRP9, EIF1, SCNM1, CCT7, UTP11, CCDC9, FANCF, RBM4, AGAP5, EXOSC1, GTF2H2, TEX10, MRPL44, COG1, SMG7, MST1, NBPF11, UQCC1, RARS1, CYB5R4, POGZ, COG2, NDUFAF4, SLC25A1, OR7A10,
CEP152, DICER1, NPIPB5, ACTG1, OR1D2, MINDY2, FH, ASB4, TBP, KANSL1, CFD, INO80B, PPIA, LIPT2, HEXIM1, CEACAM6, HDAC1, POP1, FASN, CENPC, PSMD8, KNTC1, BNIP1, HTRA2, PPME1,
TUBA3D, MIMS1, ZNF284, VPS35, ZNF506, UPF3A, WDR4, CSNK1A1, INS, DPY30, H2AC18, PHF12, OR2A1, TUBA1A, TRIP6, MTFMT, NIPBL, C8orf33, RFFL, TIMM23, ZFP1, JUN, OR11H1, NOL8, LAMTOR2,
ATP6V1C1, FAM120A2P, LRRC37B, AAMP, NOS1AP, RTN4IP1, H2AC14, WAC, CYP2A13, AATF, NUCB1, IYD, MRPS2, PRPF39, SDC1, THAP12, USP37, KRTAP5-9, SEPSECS, HNRNPA2B1, SLC7A5, GTF3C3, FAM32A, ZNF14, SYT15,
BTAF1, ZNG1E, REXO2, RNF20, MED23, STRN, YBX1, NFU1, H4C12, POLQ, OR4N2, TADA2A, NDUFA9, RINT1, CCDC137, ATPAF2, SLC39A5, ADAT3, KCTD10, NGRN, ATRN, DNAJA1, OR5K2, PPRC1, C19orf25,
MTRNR2L8, ZNF816-ZNF321P, GCLC, MED20, PFDN5, TUBE1, PPY, RBFA, GOLGA6L1, HSD17B4, H2AC4, CAP1, DDX6, SMARCA5, PIGS, MYO1H, COX16, COG4, UQCC2, DAZAP1, GLS, WDR33, PSPC1, NELFCD, ITGB7,
H2BC18, TUBGCP6, EIF4B, NPIPA5, MZF1, NFATC2IP, SLC35B1, SDAD1, BICDL2, SP2, STK11, STON1-GTF2A1L, KRT17, SUDS3, NPM1, LEO1, WBP1L, GABPA, CPNE7, CENPS, EXOC1, COG8, MKRN1, KRT10, ANAPC10,
VPS72, NUMA1, EXOC8, FLII, ZBTB7A, RPS21, PSMC1, ELOA3BP, SYT1, GATB, DLG1, KIF18B, BRD8, TRIM33, KIF14, VPS36, PALB2, PPIL1, IGSF3, RAD50, KNL1, UBA5, EIF2S2, ANKRD11, MRPL22,
PEX12, COX20, YTHDF2, DPH1, CDK12, SRM, TNPO1, LSM10, UNC50, OR4K1, PET100, CD2BP2, OR2M3, VPS37C, SURF1, ORC4, STIMATE-MUSTN1, TRIM28, PLGLB2, CEP85, ARHGAP11B, COX6A1, CHTF8, ZFP69B, SLC52A2,
ATP6V0D1, DMAC2, ATP5PD, DDI2, ZEB1, POP4, BTF3L4, NAF1, PGPEP1, HMGB1, RRP36, COL11A2, RBM33, GSDMA, TNNT2, H2BC10, ARRB1, NDUFA13, TUSC3, TAF1D, OR4F21, UBE2S, GAK, RPRD1B, OR4S1,
CYS1, ASH2L, PRKAA1, TCERG1, RHBDF1, INTS8, H2AC13, CBLL1, BOLA2, FDPS, TFDP1, GYS1, THOC6, SMG8, INTS12, PEX19, TGFB1I1, MOGS, NFRKB, CDK10, MRPS33, TAF6L, PPP4R2, ZNF335, FSAF1,
RPL28, UBE2C, BCCIP, RBM27, UBE2G2, LENG1, FAM133B, STAT5A, WBP4, PRCC, RAB10, WRAP53, ZSCAN20, PNISR, EXOC2, RNF5, SETD2, C9orf78, ALDOC, ZNF622, CEP135, DHX30, NASP, TVP23C, CHMP1A,
CLPX, AAAS, GGT1, RSPH10B2, CAND1, OLFML3, SLC9B1, CCDC102A, AMFR, TOR2A, TAF4, TEFM, OR2T5, ORC5, NUMBL, ZRANB2, CRIPTO, OGFR, SUCLG1, GPRIN2, MCPH1, TRUB2, NBEAL1, MED16, ZNF236,
IDI2, NSRP1, TOP1, YAF2, CDK4, MRPS15, SLC35G3, UROS, KIF15, TRPV3, MYADM, PDCD6, COX6B1, USP39, ZNF699, LLPH, EIF3L, ANGEL1, LYZL4, GET4, DPPA2, H2BC3, UGP2, MGRN1, GCN1,
OSTC, PPP1R15B, UTP6, PAGR1, OR7A17, ZDHHC16, ZNF283, WDR83OS, CTXN1, LURAP1L, TMEM127, IPO5, CTU1, HAPSTR1, LARP1, EPOP, PRPF18, HCRTR1, ZC3H4, ARID1B, KIFC2, IFT70A, SPDYE1, PFDN4, VPS39,
ZNF85, NPB, POC1A, SPDYE2, ARMC6, PDCD7, C19orf67, XRCC4, GTF2I, DRG1, GAR1, H1-4, CHGA, SKA1, CWC27, ETFB, MED15, PPP6R3, CDRT15P3, PABIR1, ATXN7L3, RBSN, OR2T29, TNFAIP2, GMPS,
ACHE, SEC16A, DIDO1, RNASEH1, CSDE1, ADAMTS7, NUFIP1, GOLGA6L6, COQ6, NELFE, GPI, SERF2, PEA15, OR3A3, GLE1, FIS1, SRSF6, H2BC7, HNRNPCL1, YPEL5, ABCG1, SPRR2G, FRG2, GRB2, CXCL14,
ST20, ATM, DDX52, SEC63, E2F6, EED, GTPBP3, QRICH1, METAP1, DDX5, OR6C6, C1QTNF4, ITPK1, CLDN9, VPS29, BOD1L1, MEX3A, RIF1, ABCB10, LCN10, GPR137, ZNF138, CUL7, MTRNR2L1, CA5A,
SAA1, TRAF2, H2AC7, COP1, OSBP, ARPC4, LRWD1, SLC31A1, SP1, TMEM11, TGIF2-RAB5IF, FAAP24, SET, MPHOSPH6, OPA1, TBL1XR1, TAF5L, PA2G4, OR10Z1, OR6F1, TAF3, CA9, GEMIN2, FNTA, KATNB1,
FIBP, MBD3L2, H2BC21, PRAMEF6, SOX15, DNMT1, CIZ1, CENPE, PCNT, HERC2, ZNF133, TMEM130, NTF4, H2BC15, BORCS8, NAGLU, DMKN, NPHS1, OR8D1, RMND5A, FDX2, DNM1, SAMHD1, CHCHD2

Screen: Cell-essential genes in RKO
To identify gene hits at an FDR < 0.05, ORCS estimated FDRs for the CERES Avana dataset using customized gold-standard positive and negative sets of genes. The custom positive set included genes essential in at least 90% of cell lines in both the CERES Avana dataset (PMID:29083409) and the 10 lines included in Bertomeu et al. (PMID:29038160). The custom negative set included genes essential in zero cell lines from one of the two datasets and in <=10% of the other dataset.
Cells: RKO (Colonic Cancer Cell Line)
Setup: Timecourse, 21 Days
Phenotype: cell proliferation
